Organism: Homo sapiens
Source: Harmonizome dataset LINCS L1000 CMAP Signatures of Differentially Expressed Genes for Small Molecules
Set type: small molecule perturbation
Association: gene-small molecule associations by differential expression of gene following small molecule perturbation
Measurement: gene expression by L1000 assay

Increased expression (46):
- SNAP25 (synaptosome associated protein 25)
- CDKN1B (cyclin dependent kinase inhibitor 1B)
- KRCC1 (lysine rich coiled-coil 1)
- TXNIP (thioredoxin interacting protein)
- RIOK3 (RIO kinase 3)
- PDCD4 (programmed cell death 4)
- NLGN4X (neuroligin 4 X-linked)
- HBP1 (HMG-box transcription factor 1)
- PKIA (cAMP-dependent protein kinase inhibitor alpha)
- 1060P11.3
- TNFSF10 (TNF superfamily member 10)
- LGALS4 (galectin 4)
- GAS1 (growth arrest specific 1)
- PTGS1 (prostaglandin-endoperoxide synthase 1)
- TMEM45A (transmembrane protein 45A)
- MXI1 (MAX interactor 1, dimerization protein)
- THBS2 (thrombospondin 2)
- H2AC6 (H2A clustered histone 6)
- IGFBP1 (insulin like growth factor binding protein 1)
- KIF1B (kinesin family member 1B)
- GBP2 (guanylate binding protein 2)
- PTGIS (prostaglandin I2 synthase)
- PIK3IP1 (phosphoinositide-3-kinase interacting protein 1)
- VSNL1 (visinin like 1)
- GPATCH8 (G-patch domain containing 8)
- RPS11 (ribosomal protein S11)
- PEG10 (paternally expressed 10)
- CCNG2 (cyclin G2)
- GOLGA8B (golgin A8 family member B)
- FCGBP (Fc gamma binding protein)
- MFAP2 (microfibril associated protein 2)
- HMGB2 (high mobility group box 2)
- RBP1 (retinol binding protein 1)
- NRIP1 (nuclear receptor interacting protein 1)
- RGS10 (regulator of G protein signaling 10)
- CHI3L1 (chitinase 3 like 1)
- MARCKS (myristoylated alanine rich protein kinase C substrate)
- PERP (p53 apoptosis effector related to PMP22)
- CCNG1 (cyclin G1)
- SELENOP (selenoprotein P)
- MYBPC1 (myosin binding protein C1)
- SYT1 (synaptotagmin 1)
- PBX3 (PBX homeobox 3)
- KDM3A (lysine demethylase 3A)
- SOX4 (SRY-box transcription factor 4)
- STS (steroid sulfatase)

Decreased expression (30):
ALDH1A1 AREG CAPN1 CD74 CDC25A CEACAM6 CST7 CTSH CXCL14 CYB5A DDIT4 EFHD1 FABP4 GPNMB H2AX HLA-DRA HLA-DRB1 HPGD HSPA2 JMJD6 MAT2A MMP9 POLG2 PTGDS RRS1
SLC7A5 SOCS1 TGFA TSPAN13 TSPYL5

Gene set: BRD-K63068307_ZSTK-474_LNCAP_3_h_3.33_um
